# CPC006 HCC515 24H-ursolic acid-70.07

Organism: Homo sapiens
Source: Enrichr library LINCS L1000 Chem Pert
Set type: genes differentially expressed after treatment with a drug or compound
Resource: https://clue.io/

Up-regulated or higher (48):
- PMM2 (phosphomannomutase 2)
- PHKB (phosphorylase kinase regulatory subunit beta)
- COL1A1 (collagen type I alpha 1 chain)
- PARD3 (par-3 family cell polarity regulator)
- ERLIN1 (ER lipid raft associated 1)
- ITGB1BP1 (integrin subunit beta 1 binding protein 1)
- NCR3 (natural cytotoxicity triggering receptor 3)
- MT1G (metallothionein 1G)
- CDHR1 (cadherin related family member 1)
- CCL25 (C-C motif chemokine ligand 25)
- GYS1 (glycogen synthase 1)
- TMEM258 (transmembrane protein 258)
- ALDOB (aldolase, fructose-bisphosphate B)
- ATP6V1C1 (ATPase H+ transporting V1 subunit C1)
- CLDN7 (claudin 7)
- SYNGR3 (synaptogyrin 3)
- NBR1 (NBR1 autophagy cargo receptor)
- ABI2 (abl interactor 2)
- CA4 (carbonic anhydrase 4)
- MEIS3P1 (Meis homeobox 3 pseudogene 1)
- NOTCH1 (notch receptor 1)
- EMG1 (EMG1 N1-specific pseudouridine methyltransferase)
- MAIP1 (matrix AAA peptidase interacting protein 1)
- ANK2 (ankyrin 2)
- GNB5 (G protein subunit beta 5)
- JPT2 (Jupiter microtubule associated homolog 2)
- HDAC6 (histone deacetylase 6)
- APOBEC3A (apolipoprotein B mRNA editing enzyme catalytic subunit 3A)
- BTF3P11 (basic transcription factor 3 pseudogene 11)
- UBQLN2 (ubiquilin 2)
- ATP11B (ATPase phospholipid transporting 11B (putative))
- THAP11 (THAP domain containing 11)
- SYK (spleen associated tyrosine kinase)
- CYP1A2 (cytochrome P450 family 1 subfamily A member 2)
- DHRS7 (dehydrogenase/reductase 7)
- MAP2K2 (mitogen-activated protein kinase kinase 2)
- CDK10 (cyclin dependent kinase 10)
- ECEL1 (endothelin converting enzyme like 1)
- SMC1A (structural maintenance of chromosomes 1A)
- FSCN1 (fascin actin-bundling protein 1)
- MNAT1 (MNAT1 component of CDK activating kinase)
- CRYGB (crystallin gamma B)
- MYO10 (myosin X)
- PTK2B (protein tyrosine kinase 2 beta)
- TGFB2 (transforming growth factor beta 2)
- BCR (BCR activator of RhoGEF and GTPase)
- FBXL12 (F-box and leucine rich repeat protein 12)
- MTMR7 (myotubularin related protein 7)

Down-regulated or lower (2):
NIBAN1, ADCK2
